# MGS1152 Murine PGC1a KO TA and EDL muscles calorie restricted diet v control GSE34773

Organism: Mus musculus
Source: Enrichr library SysMyo Muscle Gene Sets
Set type: genes differentially expressed in disease samples or models against controls
Resource: http://sys-myo.rhcloud.com/

Down-regulated or lower (165):
Itgb5, Klhdc1, Psap, Hdac4, 1700001O22Rik, Mrln, Pcca, Poglut3, 4930512H18Rik, Kcnab1, Loxl1, Tmem140, Mafg, Ralgapa1, Islr, Cacng6, Basp1, Twsg1, Pdgfd, Asb2, Col1a2, Tm9sf3, Eya1, Tppp3, Tspan6,
H2-Ab1, Phka1, Crlf2, Ubc, Cept1, Prkab2, Stac3, Pmepa1, Srgn, Adgrl1, Plxnd1, Smoc2, Lonrf1, Fez2, Serpinf1, Pla2g7, Naalad2, Me1, Arrb1, Atp8a1, Nrp1, Serpinh1, Arpc3, Pcdh12, Ptprb,
Mfap5, Trp53bp1, Rhobtb1, Man2a2, Fn1, Fam114a1, Fndc3b, Phlda3, Tdrd3, Tmcc2, App, Oaf, Map7d1, Col4a1, Acsl5, Dkk3, Postn, Col1a1, Col5a1, Angpt1, Fbn1, Cpeb1, Pi4ka, Pla1a, Uaca,
Rpn1, Pxdn, Miga2, Oip5os1, Col3a1, Panx1, Marcks, Susd6, Ppic, Col22a1, Slc16a10, Rictor, Pip5k1a, Casr, Col6a3, Slfn5, Rmnd5a, Cd38, Mybpc2, Josd1, Psme4, Col15a1, Itm2c, Htatip2, Cavin2,
Setd7, Tpx2, Mss51, Jam2, Fundc1, Col5a2, AW112010, Asb4, P4ha2, Uspl1, Anxa7, Itga6, Pbxip1, Socs7, Dusp3, Dst, Acvr1, Mylk2, Cdkn1c, Fbln7, Pea15a, Prelp, Ulk2, St3gal2, H2-Eb1,
Rarb, Npdc1, Irs1, Retnla, Sqstm1, Msrb3, Itsn2, Slc38a2, Kdm7a, Loxl2, Smtnl2, Creg1, Anxa5, Snx10, Aplnr, Tgfb3, Arih1, Gimap4, Kctd9, Htra1, Itih5, Sparc, Phf11d, Smpdl3a, Ulk1,
Ctla2b, Sms, Cbr2, Tmsb4x, Clcn4, Cd74, Cbfb, Itga1, Slc41a3, Rai14, Plekhb1, Cdk19, Gpam, H2-Aa, Tnfrsf19

Study: GSE34773
